# CPC009 VCAP 6H-BRD-K11757396-10.0

Organism: Homo sapiens
Source: Enrichr library LINCS L1000 Chem Pert
Set type: genes differentially expressed after treatment with a drug or compound
Resource: https://clue.io/

Up-regulated or higher (25):
- ADH5 (alcohol dehydrogenase 5 (class III), chi polypeptide)
- AFM (afamin)
- AMOT (angiomotin)
- APOA1 (apolipoprotein A1)
- BATF (basic leucine zipper ATF-like transcription factor)
- C5 (complement C5)
- CASP6 (caspase 6)
- CBFA2T2 (CBFA2/RUNX1 partner transcriptional co-repressor 2)
- CFAP45 (cilia and flagella associated protein 45)
- CHRDL1 (chordin like 1)
- CRISP1 (cysteine rich secretory protein 1)
- CTRB2 (chymotrypsinogen B2)
- DCPH1 (damage control phosphatase 1)
- DSG2 (desmoglein 2)
- FAM224A (family with sequence similarity 224 member A)
- FKBP1A (FKBP prolyl isomerase 1A)
- GNB5 (G protein subunit beta 5)
- IGF2BP2 (insulin like growth factor 2 mRNA binding protein 2)
- IGF2R (insulin like growth factor 2 receptor)
- IGFALS (insulin like growth factor binding protein acid labile subunit)
- NAXD (NAD(P)HX dehydratase)
- NOTCH1 (notch receptor 1)
- NRG1 (neuregulin 1)
- PCLAF (PCNA clamp associated factor)
- PRSS23 (serine protease 23)

Down-regulated or lower (11):
- PRDM5 (PR/SET domain 5)
- ARHGAP35 (Rho GTPase activating protein 35)
- DCAF11 (DDB1 and CUL4 associated factor 11)
- KAZALD1 (Kazal type serine peptidase inhibitor domain 1)
- MAP2K2 (mitogen-activated protein kinase kinase 2)
- IL16 (interleukin 16)
- USP7 (ubiquitin specific peptidase 7)
- KRT5 (keratin 5)
- CHD3 (chromodomain helicase DNA binding protein 3)
- FEZ2 (fasciculation and elongation protein zeta 2)
- LSM14A (LSM14A mRNA processing body assembly factor)
